Organism: Homo sapiens
Source: Enrichr library Proteomics Drug Atlas 2023
Set type: proteins whose abundance changes after treatment with a compound
Resource: https://www.nature.com/articles/s41587-022-01539-0

Up-regulated or higher (145):
APOB, CKAP2, PMS1, DUSP14, TEAD1, LAMC2, DEAF1, MANEA, HSBP1, PLK1, MAP3K20, PPARD, SMTN, FUNDC2, AURKA, DOLPP1, MARK4, NUSAP1, VTN, INCENP, TYW5, WNK2, TTC13, TAB3, CLK1,
KCNAB2, AURKB, HOXA10, APOBEC3B, VIM, BAHCC1, CTDSPL, IL27RA, RTN4RL2, NDFIP2, CENPE, IFIT3, ZNF627, GIGYF1, UBE2S, CDCA3, TIMP2, MAFF, SRXN1, KBTBD2, SLC61A1, PLD6, ABCB1, RPL37, ZNF518A,
KLHL15, QTRT1, RHOB, PGGHG, RNF185, CCN1, SMARCC2, DNAJB4, QSOX1, TAOK2, SPRED2, CD63, F5, IGFBP3, KCTD5, KIF20A, F2, ARSB, ZNF669, MYL9, PLEKHA8, APOBEC3D, IFRD1, CPAP, PHETA1,
SIX5, FN1, SLC31A1, ANLN, PIP5K1A, PPP2R3A, HMGCS1, HAL, GLUL, VWA5A, AMOTL1, KCTD13, TIFA, KLK6, CEMIP2, SPIDR, SESN2, APOE, NOP10, CLU, ANKRD39, ADARB1, SELENOK, CKS2, MARCHF6,
SNAPC3, MCTP2, RNF145, ARL14EP, CDC20, HMMR, HSPA6, BAG3, ZFP1, CDIPT, RNF6, OTUB2, FLNC, MAP1LC3B2, BOK, RSAD1, EMP3, LCP1, JUN, CD59, TRIB1, ZSCAN21, HSPA1A, CCN2, CCNB1,
PRR11, SGK3, HBA1, TICRR, NFKBIL1, HMOX1, CYP4F11, ASPM, PLD1, GTSE1, NKIRAS2, RAPGEF1, PSMB10, SH2B2, RNF7, RGPD8, CPN1, SIGIRR, SGO2, NPNT

Down-regulated or lower (145):
- ABRACL (ABRA C-terminal like)
- ACTBL2 (actin beta like 2)
- ACY1 (aminoacylase 1)
- ADGRF1 (adhesion G protein-coupled receptor F1)
- ALPK3 (alpha kinase 3)
- ANKRD12 (ankyrin repeat domain 12)
- ANKRD16 (ankyrin repeat domain 16)
- ANO10 (anoctamin 10)
- ANP32A (acidic nuclear phosphoprotein 32 family member A)
- ATP7A (ATPase copper transporting alpha)
- AZGP1 (alpha-2-glycoprotein 1, zinc-binding)
- BABAM1 (BRISC and BRCA1 A complex member 1)
- BAD (BCL2 associated agonist of cell death)
- BCLAF3 (BCLAF1 and THRAP3 family member 3)
- BID (BH3 interacting domain death agonist)
- CAMLG (calcium modulating ligand)
- CCDC9B (coiled-coil domain containing 9B)
- CD2BP2 (CD2 cytoplasmic tail binding protein 2)
- CENPH (centromere protein H)
- CHCHD6 (coiled-coil-helix-coiled-coil-helix domain containing 6)
- CHD6 (chromodomain helicase DNA binding protein 6)
- CKM (creatine kinase, M-type)
- CNPY2 (canopy FGF signaling regulator 2)
- COA5 (cytochrome c oxidase assembly factor 5)
- COX11 (cytochrome c oxidase copper chaperone COX11)
- COX19 (cytochrome c oxidase assembly factor COX19)
- COX20 (cytochrome c oxidase assembly factor COX20)
- COX6B1 (cytochrome c oxidase subunit 6B1)
- COXFA4 (cytochrome c oxidase associated subunit FA4)
- DCAF5 (DDB1 and CUL4 associated factor 5)
- DIXDC1 (DIX domain containing 1)
- DNAAF2 (dynein axonemal assembly factor 2)
- DTNBP1 (dystrobrevin binding protein 1)
- DUSP7 (dual specificity phosphatase 7)
- ELOVL1 (ELOVL fatty acid elongase 1)
- ENO1 (enolase 1)
- EPOP (elongin BC and polycomb repressive complex 2 associated protein)
- ERVK3-1 (endogenous retrovirus group K3 member 1)
- FAM161A (FAM161 centrosomal protein A)
- FBXL8 (F-box and leucine rich repeat protein 8)
- GBA2 (glucosylceramidase beta 2)
- GGT7 (gamma-glutamyltransferase 7)
- GLRX5 (glutaredoxin 5)
- GM2A (ganglioside GM2 activator)
- GOLGA4 (golgin A4)
- GPT2 (glutamic--pyruvic transaminase 2)
- GRHL2 (grainyhead like transcription factor 2)
- GTF2A1 (general transcription factor IIA subunit 1)
- H3C1 (H3 clustered histone 1)
- HBS1L (HBS1 like translational GTPase)
- ICAM5 (intercellular adhesion molecule 5)
- IFT52 (intraflagellar transport 52)
- INO80 (INO80 complex ATPase subunit)
- INPP5A (inositol polyphosphate-5-phosphatase A)
- IRX4 (iroquois homeobox 4)
- JDP2 (Jun dimerization protein 2)
- KIAA0753 (KIAA0753)
- KIF21B (kinesin family member 21B)
- KIF26A (kinesin family member 26A)
- KLF13 (KLF transcription factor 13)
- KLHL2 (kelch like family member 2)
- KLHL22 (kelch like family member 22)
- KLHL9 (kelch like family member 9)
- LAMP2 (lysosome associated membrane protein 2)
- LMO4 (LIM domain only 4)
- LRP11 (LDL receptor related protein 11)
- MACC1 (MET transcriptional regulator MACC1)
- MAF1 (MAF1 negative regulator of RNA polymerase III)
- MB21D2 (Mab-21 domain containing 2)
- MCRIP1 (MAPK regulated corepressor interacting protein 1)
- MEX3C (mex-3 RNA binding family member C)
- MRPL18 (mitochondrial ribosomal protein L18)
- MRPL34 (mitochondrial ribosomal protein L34)
- MSL3 (MSL complex subunit 3)
- MT2A (metallothionein 2A)
- MTPAP (mitochondrial poly(A) polymerase)
- MYBL1 (MYB proto-oncogene like 1)
- NAAA (N-acylethanolamine acid amidase)
- NDOR1 (NADPH dependent diflavin oxidoreductase 1)
- NEBL (nebulette)
- NOVA2 (NOVA alternative splicing regulator 2)
- OBSL1 (obscurin like cytoskeletal adaptor 1)
- PCBD2 (pterin-4 alpha-carbinolamine dehydratase 2)
- PCSK9 (proprotein convertase subtilisin/kexin type 9)
- PEX5 (peroxisomal biogenesis factor 5)
- PFKFB4 (6-phosphofructo-2-kinase/fructose-2,6-biphosphatase 4)
- PGGT1B (protein geranylgeranyltransferase type I subunit beta)
- PIAS3 (protein inhibitor of activated STAT 3)
- PIGO (phosphatidylinositol glycan anchor biosynthesis class O)
- PIK3AP1 (phosphoinositide-3-kinase adaptor protein 1)
- PLEC (plectin)
- PLEKHA2 (pleckstrin homology domain containing A2)
- POLI (DNA polymerase iota)
- POMGNT1 (protein O-linked mannose N-acetylglucosaminyltransferase 1 (beta 1,2-))
- POTEE (POTE ankyrin domain family member E)
- PPP1R14B (protein phosphatase 1 regulatory inhibitor subunit 14B)
- PRDM4 (PR/SET domain 4)
- PRDX4 (peroxiredoxin 4)
- PRMT2 (protein arginine methyltransferase 2)
- PSMD9 (proteasome 26S subunit, non-ATPase 9)
- PTPRD (protein tyrosine phosphatase receptor type D)
- RBAK (RB associated KRAB zinc finger)
- REPIN1 (replication initiator 1)
- RETREG1 (reticulophagy regulator 1)
- RFX3 (regulatory factor X3)
- RGS12 (regulator of G protein signaling 12)
- RNASET2 (ribonuclease T2)
- RTL8C (retrotransposon Gag like 8C)
- S100A2 (S100 calcium binding protein A2)
- S100A5 (S100 calcium binding protein A5)
- SETMAR (SET and mariner transposase domain methyltransferase)
- SHANK2 (SH3 and multiple ankyrin repeat domains 2)
- SHROOM3 (shroom family member 3)
- SLC25A14 (solute carrier family 25 member 14)
- SLC25A26 (solute carrier family 25 member 26)
- SLC41A3 (solute carrier family 41 member 3)
- SNAPIN (SNAP associated protein)
- SNRNP35 (small nuclear ribonucleoprotein U11/U12 subunit 35)
- SPRTN (SprT-like N-terminal domain)
- SUMF1 (sulfatase modifying factor 1)
- SUMF2 (sulfatase modifying factor 2)
- TAF1D (TATA-box binding protein associated factor, RNA polymerase I subunit D)
- TAPT1 (transmembrane anterior posterior transformation 1)
- TATDN3 (TatD DNase domain containing 3)
- TCP11L1 (t-complex 11 like 1)
- THEMIS2 (thymocyte selection associated family member 2)
- TMEM106B (transmembrane protein 106B)
- TMEM9 (transmembrane protein 9)
- TOP1MT (DNA topoisomerase I mitochondrial)
- TRAPPC2 (trafficking protein particle complex subunit 2)
- TTC33 (tetratricopeptide repeat domain 33)
- TXNDC12 (thioredoxin domain containing 12)
- USP30 (ubiquitin specific peptidase 30)
- VKORC1 (vitamin K epoxide reductase complex subunit 1)
- WASHC3 (WASH complex subunit 3)
- WDSUB1 (WD repeat, sterile alpha motif and U-box domain containing 1)
- ZFAND2B (zinc finger AN1-type containing 2B)
- ZFAND3 (zinc finger AN1-type containing 3)
- ZFP64 (ZFP64 zinc finger protein)
- ZGRF1 (zinc finger GRF-type containing 1)
- ZNF12 (zinc finger protein 12)
- ZNF280B (zinc finger protein 280B)
- ZNF397 (zinc finger protein 397)
- ZNF584 (zinc finger protein 584)
- ZNF749 (zinc finger protein 749)

Gene list: P005091
